# L3MBTL4

Organism: Homo sapiens
Source: CM4AI KOLF21J CRISPRi Gene Perturbation Atlas, Harmonizome

Up-regulated genes (200):
PHOSPHO1, IL10RA, C1QTNF9B, SLC14A2, ZNF512, ADRB3, ADGRG2, ZNF721, CLCA2, SPAG6, NDC80, PON1, NUDT18, NLRP11, SLITRK1, CCN3, IL25, PIRT, HP, CRB1, ATOH1, ADH7, GLOD5, GASK1B, GNB4,
LYAR, SLC28A3, HBA2, OR52B2, HLF, PRR35, OR6M1, TEKT1, MEIS3, TIMCC, RGPD4, TMEM204, SDR16C5, PRKAB1, C20orf202, ARL13A, HRCT1, MALSU1, SNAPC4, TMEM79, C3AR1, YPEL2, TMEM270, SLC30A4, CDS2,
RAET1G, TCAP, CD300LF, PTGDR2, CD86, APOF, PRSS37, WNK4, GOLGA6A, PPP3CB, CRACDL, KIF12, ACSM5, HK3, INSL6, DNAJC2, GRIP1, AKR7A3, PRRX1, NPNT, NUTM2A, APOD, GCOM1, BEST2, CTNNAL1,
GIPC3, GH2, STARD4, HGD, PIP, KLRF1, GALNT15, PEX1, CEBPB, PNMA8B, MRPL58, LRRC23, OR2A42, SLC13A1, PTPRF, PFDN2, TEX53, TRAF2, TIRAP, SLC9A3, CISD1, IL2RB, GGTA1, MAP1LC3B2, ALOXE3,
SAXO3, LARS1, KCNT2, LRGUK, THEM6, SLC22A10, OSR2, GAB2, APLN, FAM186A, IL26, RIOX2, VXN, TPM1, TRHR, ACER1, DPPA3, GPR52, BPIFC, SLC5A1, WDR26, REC114, NANOS3, APOBEC3G, TTR,
CDKN2C, YJEFN3, FAM209A, TRARG1, TTC14, PPM1D, GGPS1, TEKTL1, PEAR1, COXFA4L2, CAPG, CRYAA, BHLHA9, PRB1, DMRTA1, TEX46, ZNF655, CD200R1, ACOT1, PSMD2, NLRC3, MED12, B3GNT8, TBC1D3L, HSPA1L,
CTTNBP2, NXF1, TBC1D10C, STPG3, PARP3, USH1G, TMPRSS15, ALDOB, RNF183, GFY, SCG2, DNAJC5G, LRRC73, ISL2, RGSL1, SPOCK2, CYTH3, SGCA, NMUR1, FSHR, PRICKLE4, HORMAD1, FAM161B, SERPINB4, SPDYE4,
NRF1, HIP1R, GNL2, THSD8, NT5DC4, ANKRD30B, ESPL1, DNAJB13, LRRC71, ABCA9, CCN6, ERVFRD-1, ZNF841, BCL2L15, PECAM1, ANKRD33, TAC1, NUTM2F, MYL10, PRDM12, SLX1B, CFI, PRDM6, ISX, FAM131C
